LJP007 MCF7 24H-TPCA-1-10
Homo sapiens, Enrichr library LINCS L1000 Chem Pert

Set type: genes differentially expressed after treatment with a drug or compound
Resource: https://clue.io/

Up-regulated or higher (67):
ABCC3, ADH1B, AGTR1, ANPEP, AOX1, BASP1, BLNK, CCL5, CCND2, CDC42, CDKN1A, CFD, CHI3L1, CITED2, CLU, CST3, CXCL10, CYBRD1, CYP1A1, DCN, DCUN1D4, DDIT4, DDX3Y, DEPP1, DES,
DMD, FOXO4, FUCA1, GATA3, GATM, GDF15, GMPR, GSTM3, H1-2, H2BC12, H2BC12L, HLA-DQA1, IGFBP6, IGFBP7, ITGB5, MET, MXRA5, NPY1R, NUCB2, OLFM4, P4HTM, PDCD4, PEX11A, PHLDA2, PTGIS,
RBKS, REG1A, REG3A, RNASE1, RNF128, RPS4Y1, SELENOP, SLC39A6, SPINK2, SQSTM1, SRGN, STOM, SYBU, TCAF1, TFPI2, TNFSF10, TPD52L1

Down-regulated or lower (28):
GPI, RAB5C, CDC20, ELAVL1, S100A7, IGHM, MUC5B, CYCS, IGKV1-5, MAL, STIP1, CCNE2, TPD52, IFRD2, KIF14, IGL, MUC4, CYBA, ENO1, TMX2, ID3, DPH2, IGHD, PXMP2, PLK1,
PITX1, BACE2, COL6A2
